CA-43-WF29_1uM
Homo sapiens, Harmonizome dataset NIBR DRUG-seq U2OS MoA Box Gene Expression Profiles

Dose=1uM, (2R)-1-[2-[hydroxy(phosphonooxy)phosphoryl]oxyacetyl]pyrrolidine-2-carboxylic acid, Cholesterol Biosynthesis Inhibitors targeting MVD (Novartis, 44306159)

Link: https://pubchem.ncbi.nlm.nih.gov/compound/44306159
Set type: drug perturbation
Association: gene-drug perturbation associations by differential expression of gene following drug perturbation
Measurement: gene expression by RNA-seq

Increased expression (10):
RPL37, FKBP1A, GPX4, ANAPC11, VIM, ROMO1, RPL27A, MCM5, ANXA2, LSM7
